# BRD-K06217810_-666_MCF7_24.0_h_10.0_um

Organism: Homo sapiens
Source: Harmonizome dataset LINCS L1000 CMAP Signatures of Differentially Expressed Genes for Small Molecules
Set type: small molecule perturbation
Association: gene-small molecule associations by differential expression of gene following small molecule perturbation
Measurement: gene expression by L1000 assay

Increased expression (42):
1060P11.3, ABCC3, AKR1B10, AP2B1, CDK5RAP3, CYP1A1, CYP1B1, DDB2, DDIT4, DUSP4, ERBB2, GAA, GAS1, GSDME, H2BC5, H3-3B, IER5, IGF2BP3, IMPDH2, KCTD12, KYNU, MAFB, MAP1B, MMP7, MX1,
NFKBIA, NQO1, OAS1, PGLS, RAP1GAP, RBM8A, RCN1, SLC7A11, TIPARP, TXNRD1, VGLL4, VPS28, WDR45, YPEL5, ZFP36L1, ZFP36L2, ZNF91

Decreased expression (68):
AMD1 ATAD2 BPNT2 C6orf62 CA2 CALML3 CAV2 CCNA2 CCNE2 CDC6 CDK1 CELSR2 CENPN CENPU COL1A2 COL3A1 CTSH DEGS1 DLD DNM1L DPP4 DTL EBP EMP2 ENPP2
FEN1 FXYD3 GINS2 GOLT1B GTF2A2 H4C3 HOMER2 IDH3A IGFBP5 KRT15 LGALS2 MAD2L1 MCM4 MREG MSMB MUC1 MYBL2 NHERF1 NUDT21 NUP50 PDZK1 PGK1 PITX1 PPP6C PSMD12
PTS RFC3 RRM1 SAR1B SCD SELENOT SGK1 SMC2 SYNCRIP TMED10 TMEM70 TMX1 TOP2A TPD52L1 UBE2N VLDLR XBP1 ZWINT
